Organism: Homo sapiens
Source: Enrichr library LINCS L1000 Chem Pert
Set type: genes differentially expressed after treatment with a drug or compound
Resource: https://clue.io/

Up-regulated or higher (80):
- ACKR4 (atypical chemokine receptor 4)
- ACYP2 (acylphosphatase 2)
- ADAP2 (ArfGAP with dual PH domains 2)
- ADH5 (alcohol dehydrogenase 5 (class III), chi polypeptide)
- AHSA1 (activator of HSP90 ATPase activity 1)
- AIF1 (allograft inflammatory factor 1)
- AKR1C1 (aldo-keto reductase family 1 member C1)
- ANKFY1 (ankyrin repeat and FYVE domain containing 1)
- ANXA11 (annexin A11)
- AP1M2 (adaptor related protein complex 1 subunit mu 2)
- APOC4 (apolipoprotein C4)
- APOE (apolipoprotein E)
- ARPC2 (actin related protein 2/3 complex subunit 2)
- ARTN (artemin)
- ASGR2 (asialoglycoprotein receptor 2)
- ATAD3A (ATPase family AAA domain containing 3A)
- ATRX (ATRX chromatin remodeler)
- AURKA (aurora kinase A)
- BAX (BCL2 associated X, apoptosis regulator)
- BFSP2 (beaded filament structural protein 2)
- BMP7 (bone morphogenetic protein 7)
- C11orf71 (chromosome 11 open reading frame 71)
- C6orf62 (chromosome 6 open reading frame 62)
- CCDC59 (coiled-coil domain containing 59)
- CD33 (CD33 molecule)
- CDC45 (cell division cycle 45)
- CEP83 (centrosomal protein 83)
- CGGBP1 (CGG triplet repeat binding protein 1)
- CIB2 (calcium and integrin binding family member 2)
- CNTNAP1 (contactin associated protein 1)
- COCH (cochlin)
- COPZ2 (coat protein complex I subunit zeta 2)
- CREB3L1 (cAMP responsive element binding protein 3 like 1)
- CRYZL1 (crystallin zeta like 1)
- DDB2 (damage specific DNA binding protein 2)
- DDX52 (DExD-box helicase 52)
- DEPDC1 (DEP domain containing 1)
- DEXI (Dexi homolog)
- DHRS12 (dehydrogenase/reductase 12)
- DHRS2 (dehydrogenase/reductase 2)
- DNAJC4 (DnaJ heat shock protein family (Hsp40) member C4)
- DOCK6 (dedicator of cytokinesis 6)
- DTX3 (deltex E3 ubiquitin ligase 3)
- ERG (ETS transcription factor ERG)
- ERG28 (ergosterol biosynthesis 28 homolog)
- FBXL6 (F-box and leucine rich repeat protein 6)
- FN1 (fibronectin 1)
- GABRG2 (gamma-aminobutyric acid type A receptor subunit gamma2)
- GATA3 (GATA binding protein 3)
- GNAI3 (G protein subunit alpha i3)
- GOLGA1 (golgin A1)
- GPAA1 (glycosylphosphatidylinositol anchor attachment 1)
- HADHB (hydroxyacyl-CoA dehydrogenase trifunctional multienzyme complex subunit beta)
- HCG4B (HLA complex group 4B)
- HIC2 (HIC ZBTB transcriptional repressor 2)
- HLF (HLF transcription factor, PAR bZIP family member)
- HLTF (helicase like transcription factor)
- HNRNPL (heterogeneous nuclear ribonucleoprotein L)
- HOOK2 (hook microtubule tethering protein 2)
- ICAM1 (intercellular adhesion molecule 1)
- ITGBL1 (integrin subunit beta like 1)
- KIAA0753 (KIAA0753)
- NMT1 (N-myristoyltransferase 1)
- NXT1 (nuclear transport factor 2 like export factor 1)
- PIK3C3 (phosphatidylinositol 3-kinase catalytic subunit type 3)
- PLEKHJ1 (pleckstrin homology domain containing J1)
- PRCP (prolylcarboxypeptidase)
- PRKAR1A (protein kinase cAMP-dependent type I regulatory subunit alpha)
- PRKAR1B (protein kinase cAMP-dependent type I regulatory subunit beta)
- PTPN6 (protein tyrosine phosphatase non-receptor type 6)
- PUM2 (pumilio RNA binding family member 2)
- RAB3GAP1 (RAB3 GTPase activating protein catalytic subunit 1)
- RFX5 (regulatory factor X5)
- RTN2 (reticulon 2)
- SCRN1 (secernin 1)
- SDHB (succinate dehydrogenase complex iron sulfur subunit B)
- SGF29 (SAGA complex associated factor 29)
- SYK (spleen associated tyrosine kinase)
- WDR26 (WD repeat domain 26)
- ZNF287 (zinc finger protein 287)

Down-regulated or lower (97):
- AAGAB (alpha and gamma adaptin binding protein)
- ALDH3A2 (aldehyde dehydrogenase 3 family member A2)
- ALG12 (ALG12 alpha-1,6-mannosyltransferase)
- ALOX5AP (arachidonate 5-lipoxygenase activating protein)
- ANGEL2 (angel homolog 2)
- ANK1 (ankyrin 1)
- AOX1 (aldehyde oxidase 1)
- APBA1 (amyloid beta precursor protein binding family A member 1)
- BPHL (biphenyl hydrolase like)
- CCDC15 (coiled-coil domain containing 15)
- CCDC86 (coiled-coil domain containing 86)
- CHD7 (chromodomain helicase DNA binding protein 7)
- CLIP1 (CAP-Gly domain containing linker protein 1)
- CTRB2 (chymotrypsinogen B2)
- DEFB1 (defensin beta 1)
- DKK3 (dickkopf Wnt signaling pathway inhibitor 3)
- DMWD (DM1 locus, WD repeat containing)
- DNMT1 (DNA methyltransferase 1)
- DPF2 (double PHD fingers 2)
- DTNA (dystrobrevin alpha)
- ECPAS (Ecm29 proteasome adaptor and scaffold)
- EPS8 (EGFR pathway substrate 8, signaling adaptor)
- ETS1 (ETS proto-oncogene 1, transcription factor)
- FAM234B (family with sequence similarity 234 member B)
- FSD1 (fibronectin type III and SPRY domain containing 1)
- GPRASP3 (G protein-coupled receptor associated sorting protein family member 3)
- HAVCR1 (hepatitis A virus cellular receptor 1)
- HBB (hemoglobin subunit beta)
- HTR2C (5-hydroxytryptamine receptor 2C)
- HTR3A (5-hydroxytryptamine receptor 3A)
- ID4 (inhibitor of DNA binding 4)
- IFT22 (intraflagellar transport 22)
- IFT74 (intraflagellar transport 74)
- IGF2BP2 (insulin like growth factor 2 mRNA binding protein 2)
- IGFALS (insulin like growth factor binding protein acid labile subunit)
- IGHM (immunoglobulin heavy constant mu)
- IGHMBP2 (immunoglobulin mu DNA binding protein 2)
- IL16 (interleukin 16)
- IQCH (IQ motif containing H)
- ITGB5 (integrin subunit beta 5)
- ITPK1 (inositol-tetrakisphosphate 1-kinase)
- KCNA6 (potassium voltage-gated channel subfamily A member 6)
- KHDRBS1 (KH RNA binding domain containing, signal transduction associated 1)
- KIAA0319L (KIAA0319 like)
- KIF22 (kinesin family member 22)
- KNG1 (kininogen 1)
- KRIT1 (KRIT1 ankyrin repeat containing)
- KRT31 (keratin 31)
- KRTAP9-9 (keratin associated protein 9-9)
- LGR4 (leucine rich repeat containing G protein-coupled receptor 4)
- LRTM1 (leucine rich repeat transmembrane protein 1)
- MALT1 (MALT1 paracaspase)
- MIIP (migration and invasion inhibitory protein)
- MIS18A (MIS18 kinetochore protein A)
- MLEC (malectin)
- MOG (myelin oligodendrocyte glycoprotein)
- MPP3 (MAGUK p55 scaffold protein 3)
- MPZL1 (myelin protein zero like 1)
- MRM1 (mitochondrial rRNA methyltransferase 1)
- MTCL1 (microtubule crosslinking factor 1)
- MYCBP2 (MYC binding protein 2)
- NPAS2 (neuronal PAS domain protein 2)
- NPEPL1 (aminopeptidase like 1)
- P2RY13 (purinergic receptor P2Y13)
- PBX1 (PBX homeobox 1)
- PCNA (proliferating cell nuclear antigen)
- PDE4DIP (phosphodiesterase 4D interacting protein)
- PHC1 (polyhomeotic homolog 1)
- PHKA1 (phosphorylase kinase regulatory subunit alpha 1)
- PKLR (pyruvate kinase L/R)
- PMEPA1 (prostate transmembrane protein, androgen induced 1)
- POU4F2 (POU class 4 homeobox 2)
- PRPF18 (pre-mRNA processing factor 18)
- PRUNE1 (prune exopolyphosphatase 1)
- PTMA (prothymosin alpha)
- PTPRC (protein tyrosine phosphatase receptor type C)
- RB1 (RB transcriptional corepressor 1)
- REEP4 (receptor accessory protein 4)
- RREB1 (ras responsive element binding protein 1)
- SEC63 (SEC63 protein translocation regulator)
- SFRP1 (secreted frizzled related protein 1)
- SMYD3 (SET and MYND domain containing 3)
- SOX11 (SRY-box transcription factor 11)
- SYNRG (synergin gamma)
- TALDO1 (transaldolase 1)
- TANC2 (tetratricopeptide repeat, ankyrin repeat and coiled-coil containing 2)
- TCF3 (transcription factor 3)
- TEAD3 (TEA domain transcription factor 3)
- TFAP2A (transcription factor AP-2 alpha)
- TMEM161A (transmembrane protein 161A)
- TMPRSS3 (transmembrane serine protease 3)
- USP15 (ubiquitin specific peptidase 15)
- WSB2 (WD repeat and SOCS box containing 2)
- ZFAND5 (zinc finger AN1-type containing 5)
- ZNF10 (zinc finger protein 10)
- ZNF207 (zinc finger protein 207)
- ZWILCH (zwilch kinetochore protein)

Gene set: CPC011 HA1E 6H-irinotecan hydrochloride trihydrate-10.0
